# CPC006 SNUC4 6H-perhexiline maleate-10.0

Organism: Homo sapiens
Source: Enrichr library LINCS L1000 Chem Pert
Set type: genes differentially expressed after treatment with a drug or compound
Resource: https://clue.io/

Up-regulated or higher (79):
INTS9, ASRGL1, PSMD9, CALM1, FSCN1, PLEKHH3, HTR5A, AKIRIN2-AS1, CGGBP1, NCR1, KBTBD2, FBXO9, CEP85, BHLHE40, EI24, CLOCK, PPP6C, APMAP, INTS3, ATP2B1, BRD3OS, NPAS1, DOCK6, ADGRL4, UTP14A,
COL1A1, INO80B, CHRDL1, TLCD3A, C5, CMAS, ASB4, CLDN18, LSM14A, CD40, UNC93B1, AMDHD2, HDC, RRP1B, CNOT8, ADH5, CARMIL1, DMP1, CCL25, KIF15, C1QA, CREB3L1, DCAF11, NPAS2, CCDC106,
DYRK2, AKR1A1, EIF1AX, BNC2, CREB1, HES1, TAF6, BUB1, ATXN10, ZNF451, CTTN, ARHGAP25, NR3C1, ATP5F1D, VAV3, POLR2I, MARS1, BAP1, FMO2, TRIM13, ERAP1, KDM4B, MVB12B, CAPN10, EPOR,
ELAVL1, BAX, ABL1, NOTCH1

Down-regulated or lower (57):
STX4 RPA1 TMEM267 ACTL7A AGGF1 PRR16 PLP2 HSPA1A ACKR1 BAMBI XK RETREG1 CUL3 OR1D2 PKLR ALDH6A1 COPB2 ECEL1 CLTB ZNF593 EPRS1 CMA1 FOXG1 PRKACA CRTAP
PTK2B G3BP2 REEP4 OLFML2B BABAM2 IFT81 ARHGAP15 HADHB UBE2L6 ADGRL2 CDK10 KCND2 ATP5MJ PARP2 RREB1 FOXM1 NPEPL1 CTSD ARL3 HOXD10 AGXT GYG2 ATF7IP LIMCH1 CYP1A1
KCNN4 HNRNPA3 PTPRK ATOX1 AURKA AGER RAB27A
